Organism: Homo sapiens
Source: Enrichr library Sciplex Drug Perturbation Signatures 2025
Set type: genes differentially expressed after treatment with a drug or compound
Resource: https://jaspar.elixir.no/

Up-regulated or higher (500):
PCDH9, PLPP1, RPL3, ANXA1, PRIM2, FAF1, ABTB3, ACAD10, RNPEP, RBM41, FBXL20, RAB2A, RPS19, NUDC, ELAVL1, NUDT5, VPS72, ATG14, TFDP1, EPB41L4A, RNF10, CSNK1G1, CREB1, RHBDD1, NTRK3,
WDFY2, PAFAH1B3, FBXL2, ARHGEF2, RNGTT, HUWE1, OCIAD2, TAF15, ATG16L1, CNOT1, SCAF11, BCL7A, GSR, COPA, TRIR, PATJ, PLD5, NSFL1C, USO1, NR3C1, RPTOR, NCBP1, CARHSP1, ARHGAP18, CYP24A1,
TM4SF4, PFN1, CYP4F3, BTRC, SOX9, FSTL3, UBE2D3, VAC14, EIF2B3, PEAK1, SMURF2, COG8, PITX1, UCK2, PDS5B, TUSC3, ZNF107, UBR4, PARP1, PACS2, FOXO1, FANCA, THRAP3, GYS1, CAPN2,
WNK1, P3H4, PDS5A, SNRPD2, ATG10, RAD51B, UGDH, TMTC2, CNN3, PTGR1, PACS1, IGF2R, TMED9, DCDC2, GHDC, ROCK1, S100A4, PITPNM2, AP1S3, SLC36A4, ANAPC5, AHCTF1, PLXNB2, RBMS1, GALNT1,
GDE1, OSGIN2, STAG2, ZFHX3, HSPA4, GLG1, MFGE8, CIRSR, PUDP, SWI5, CD58, EP300, TASOR2, CYB5B, KRT8, ARB2A, NCKAP1, CBFA2T2, EXOC4, FBXW7, ACOT9, ARHGAP24, NRCAM, ABHD12, HNRNPDL,
CATSPERG, METTL15, KDELR2, TMEM41B, FGD4, PIK3CA, KANK1, RABGAP1L, ARTN, CHD3, GFOD2, TNS4, SYTL2, EPHX1, MED13, PTMA, FRMD3, USP37, DSG2, CFAP44, AOPEP, ABCC2, PSMD2, FBXO38, CCDC6,
ARID4A, KRT18, MYOF, DNM1, CAMK2G, DPH7, WWOX, BTBD2, PWWP3A, METAP2, MANSC1, NME4, SDF2, SCD, WDFY1, PANK2, SREBF2, ADCY9, CD63, SPAG1, ABHD17B, PDZD8, NBEA, COBL, KDM2A,
ADGRL2, ANKRD27, JUP, CGGBP1, DDI2, NXPE3, SUCLG1, SHLD2, PPP3CA, H2AC6, VKORC1L1, LURAP1L, GSTCD, SRSF4, IFT74, SPATA6L, CELF1, OSBPL10, ARID2, TUBD1, ABL2, CCZ1B, THSD7A, GNAI1, ALCAM,
LIN9, IGSF11, AURKB, ZBTB20, LYPLA1, NCOA6, TTC7A, AKR1B10, KCTD1, ADAMTS10, MINDY2, ANLN, LATS2, EAPP, NEDD4L, METTL5, CCDC14, NEMF, KATNBL1, DSTYK, PTPRJ, KYAT1, MIDN, PAPOLG, NPRL3,
SRPK1, PITPNA, TTC19, TPST1, SLC31A1, B4GALT4, LBR, TRAK1, PCSK5, PDE6D, MAP2K2, DNAJC22, PPP2R2C, MYH9, CPLX2, KLHL20, GCLC, TMEM123, TXNRD1, MAP3K21, USF3, SUMF1, WDR35, HCFC1, CASK,
TEAD4, RERE, PDGFD, TRAM1, BRCA1, GMDS, SLC44A1, RPL37A, RACGAP1, INPP4B, SLC25A12, PDE4D, EIF4G3, UBAC1, PDSS2, CANX, AKIRIN1, CKAP4, DIS3L, GLIS3, MAP2K4, MANBA, MLEC, SPIDR, SERPINE1,
TLR6, ABHD3, ANKS1B, UBAP2L, SYNE2, ARPC3, ATAD2B, EPG5, FADS2, DLG5, SLC7A5, CCT5, EARS2, TMEM259, EIPR1, HNF1B, FAM13A, GNAS, GPX2, HM13, CDKAL1, KIF18A, SAMD4B, GOLGA2, ZFR,
SEC63, PUM3, TOM1L2, DST, VGLL4, SEC61A1, IQGAP2, UBE2H, CTCF, DIAPH2, ACSS2, AKR1C1, NSMCE2, RHOT1, GCNT2, CNDP2, TOP6BL, PUM1, ARIH1, MAML1, LRRC23, KIF23, GALM, MLLT3, CNKSR3,
GABPB1, DMXL2, SETD2, SLC23A1, LPIN1, EXOC3, PERP, MAST2, MACF1, HIF1A, NBPF15, GPR39, RPL30, CLDN2, ENDOV, PHF14, BCL2L1, SYT1, SSH1, PSMF1, PIKFYVE, TBC1D14, SFXN5, TRIM2, CLPTM1,
UBASH3B, ASH1L, ST3GAL3, ACLY, IRF2BPL, RAB10, COX5A, GCLM, EZH1, ACTN4, PARD6B, LRRC41, PSMB6, PMS1, MGAT5, HNRNPF, AFG2A, S100A6, SIPA1L3, KMT2C, PLEKHA6, ACACA, VPS13C, PPIG, LMAN2,
BRIP1, EGLN1, USP9X, TPP2, PCCA, EYA3, PLEKHH2, RNFT2, KLHDC4, CHSY1, CHCHD3, ASAP1, RNF103-CHMP3, RYBP, VMP1, NQO1, SERPINE2, SPATS2L, SPG21, ANKRD52, ADSS2, TRPC4AP, CENPB, UBE2D2, BBX,
TP53, MEIS2, GFOD1, FARP1, HECTD1, PSAT1, MPG, SRP72, PSEN1, GTF3C2, CCNL1, SLC25A17, AUTS2, CNNM1, UQCC3, B4GALT5, IP6K1, SIK3, ITGB5, UBE2R2, UBL4A, EXOC6B, LMNA, GNAQ, ZNF609,
CHD9, CTNNA2, MATN2, APP, TTC3, ATP1B1, NOL10, CALR, PKM, TMEM164, C1RL, ZNF207, PNKD, DNAJC2, TPD52L1, HNRNPLL, MAPK8IP3, MAP4K5, MZT2A, SCLT1, ADAM9, VRK1, PARD3, IMMP1L, FBXO34,
UBR5, PTDSS1, RASAL2, CARMIL1, MBNL1, FTL, SMURF1, STAT2, ARL15, ABCC1, TEAD1, TRIO, MTIF2, SHOC2, MOSMO, PLCE1, RSL1D1, KATNIP, SKA2, AHNAK2, CLTC, MTDH, LPP, S100A10, VCP,
CDV3, AAK1, ANKIB1, CREB3L2, PPP1CB, FKBP15, NFIA, E2F3, ELMO1, PABPC1, CCDC57, STAM2, PDE4B, NEIL3, NRIP1, VEZT, SREBF1, NSD3, FTO, ARMC9, ZNF251, RAB1B, COXFA4, DHRS7B, BPTF

Down-regulated or lower (499):
HSP90AA1, IMMP2L, PAAF1, TMCC1, MYADM, RALGAPB, CDC42BPA, RPL31, ITGA3, PCMT1, SOX4, PDE10A, SMCHD1, ANK3, RPL28, ALDH3A1, SEZ6L2, ACBD3, FOXP1, PPP4R1, ABCD3, SLC17A5, CACNA2D1, SHTN1, LUC7L3,
ZNF148, ACER3, B4GALT1, GAPDH, GRAMD1A, RPL27A, PTPRG, FOSB, RRBP1, LRP6, CDR2, KIF18B, VPS35L, TNFRSF10B, SLC39A14, FNDC3B, LGALS12, TOP2A, ALDH3A2, KDM4C, BOD1L1, TMOD3, LAMB1, RBM39, RPL7A,
SDC1, TM9SF4, DCBLD2, RNF213, CNTNAP3, SLC38A1, PHGDH, PER2, VPS13B, ASCC3, MACO1, KIAA0319, COMMD1, PKN1, PUM2, GTF2IRD1, FKBP5, PLEC, PSMD1, ATF6, LUC7L, ARHGEF12, NLK, PDE7B, BZW1,
SCAF8, NLN, IP6K2, PIAS1, MAPK8, PPP1R13B, AGAP1, YWHAG, LARP1, TFPI, PBX1, DYRK1A, SMAD3, AKAP12, MORF4L1, PFKP, PCLO, RPLP0, TESC, GOLGB1, TULP3, GIGYF2, RICTOR, SLC7A1, PLAUR,
CTNND1, CALM2, OSBPL8, KIF13A, DDX27, MAGT1, RPRD2, ATRX, MAN2A1, MGLL, TANK, NUP153, UBE2Z, GRB2, SNX24, ARHGAP26, ATP2B1, GOLM2, TRAPPC12, ADAM17, MON2, TCF12, USP32, BCAS3, CD81,
UPF2, IKBIP, TBC1D9B, CSNK2A2, PAPSS2, RARRES1, NEK7, CALD1, ELL2, PTGES3, PTPN4, EFNA5, HSP90B1, MICAL3, DHX57, GNPDA1, RNF149, PARP4, LPGAT1, LAPTM4B, MBTPS1, KPNA4, STAU2, SLMAP, MORF4L2,
UHRF2, ZZEF1, RPS27A, BIRC6, VPS54, WWTR1, LDLRAD4, PRKDC, SRGAP1, SOS1, MACROD2, SEPTIN6, TOM1L1, PDE3A, RC3H1, PSMD5, PROCR, PPP4R3B, TCF20, TCEA1, ATOSA, FA2H, SEMA3A, IFT81, RAB7A,
MYO1E, ZFAND6, SEMA3C, PTPN11, DHDDS, RANBP17, CBX5, XIAP, HSPD1, ENAH, ACSL3, UGGT2, SHANK2, RPL13A, IPO7, DDX56, ENO1, SEC13, TMEM192, SLA2, FLNB, SNRNP70, SLC25A13, FBXL17, KYNU,
LIMCH1, FGFR1, THSD4, TRAPPC8, HIBCH, GOLGA4, PTGS2, DYNC2H1, RPS5, SMOX, TXN2, IGFBP3, SLC22A23, GPCPD1, CATSPERB, AAGAB, NTN4, PSME4, TLN2, EML4, WIPF1, AGR2, PALLD, INTS7, SGCD,
GATAD2A, TANC1, LONP1, NRDC, PRR11, JARID2, PCBP2, RAB1A, PRKX, SEC11A, PPIB, TPCN1, DYNC1H1, CLASP1, TUBGCP5, SND1, MAGI3, RPS17, SLC1A5, SKIL, SERPINA2, GDNF, UBR1, RAP1B, TTC17,
GOLGA3, RAB5A, BMERB1, UNK, SEC24A, CRTC3, PCED1B, IL6ST, TEX10, LTAP1, SERPINB1, HERC2, NAA50, CYBA, ETFA, URI1, MLPH, RTN4, HSF1, KTN1, SGMS1, CAMK2D, DCP1A, DHRS3, AP3B1,
MRPL13, FAM107B, CD151, PPP1R21, ATXN3, HKDC1, FNDC3A, TGOLN2, STAT3, JMJD1C, FHIT, PMEPA1, PTPRF, TTC28, ST6GAL2, TOMM40, DHX29, TOR1AIP2, ABCC4, SNX25, RNF145, UBA2, AP2B1, NRP1, SERINC5,
PHKB, BAIAP2L1, NCOR1, ADNP, EMC10, PHLDB2, STT3B, SYNJ2, MYO6, BRD3, YIPF5, ORAI2, NSMAF, MAPK1IP1L, AKT3, ZNF704, ERMP1, CMSS1, ENSA, MEF2D, PLCB1, MDM2, FBXW4, TSPAN14, EDF1,
MPP3, ERBIN, NCOA3, MTUS1, SNX14, NINL, BRD4, FAM222B, EPAS1, RRAS2, FUS, PMM2, PSMD7, TRPM7, FAM177A1, DNAH14, LOC112694756, CNTNAP3B, TXNL1, TMEM87A, PKP4, TPM4, PSMD14, ELOVL6, AP1G1,
CTNNA1, EPS8, RLF, ASXL2, RBL1, ITGB1, GOLM1, ATE1, BMPR1B, PA2G4, DENND5B, NRG1, GFPT1, SLC39A11, SLC12A2, ZNF592, TTL, ZMYND8, PAPPA, EZR, STK39, TM4SF1, UACA, NFX1, KSR1,
AARS1, LRPPRC, FNBP4, RBM6, RACK1, VCL, YIPF4, RHOBTB1, RPS29, BICC1, VDAC1, PCDHB16, NOP56, FOCAD, YARS1, NFATC2IP, SCN8A, NOLC1, STIM1, SEC31A, NCOA2, EHBP1, OPHN1, CS, LDHA,
ATP5F1A, TMEM135, MUC5B, RSRC2, CERT1, ATP5MC1, TC2N, TAOK1, NPAS2, ADAM10, SPATS2, RB1CC1, ASPM, PEBP1, IPO9, ELF2, CYP2S1, STRN3, MED13L, PPM1G, PLOD2, DOCK1, MEGF9, NOSTRIN, FN1,
NUCKS1, CHGB, ADD3, RAB14, INTS2, FBXO11, CACNA1D, FAM168B, PNPT1, TJP1, ARHGEF28, DTNB, RHPN2, IGF1R, TGFB2, TFG, RAD21, HSPA5, TPR, SLC7A11, SLC2A3, PRKCE, TAF1D, NAA25, EML2,
MUC5AC, DDHD1, FGG, RBFOX2, AHI1, RPL18, FAM13B, STK24, SPAG9, MRPS18B, KMT2E, TMEM245, KDM5A, ARHGAP21, SENP6, SVIL, USP36, PDE7A, CTSB, FAM120B, ARHGAP42, PSPC1, MEF2A, DKK1, RPS14,
ARF4, TGFBI, OSBP, RPS8, SH3RF1, LARGE1, TACC2, PXMP2, RPS16, SRFBP1, HNRNPC, PLA2G4A, APPBP2, AK3, C2CD5, KRT81, RNF19A, IREB2, COBLL1, SPPL2A, FGD6, KRIT1, SMC1A, RPS21

Gene list: A549 LAPATINIB 100NM 24H
